Organism: Homo sapiens
Source: Harmonizome dataset Carcinogenome Chemical Perturbation Carcinogenicity Signatures
Set type: small molecule perturbation
Association: gene-small molecule perturbation associations by differential expression of gene following small molecule perturbation
Measurement: gene expression by L1000 assay

Increased expression (51):
- SNAP25 (synaptosome associated protein 25)
- KDM5D (lysine demethylase 5D)
- GABRA1 (gamma-aminobutyric acid type A receptor subunit alpha1)
- EIF1AY (eukaryotic translation initiation factor 1A Y-linked)
- NSG2 (neuronal vesicle trafficking associated 2)
- GABRG2 (gamma-aminobutyric acid type A receptor subunit gamma2)
- SYN1 (synapsin I)
- SPAG4 (sperm associated antigen 4)
- LOXL1 (lysyl oxidase like 1)
- OLFM1 (olfactomedin 1)
- SMIM40 (small integral membrane protein 40)
- IKBKE (inhibitor of nuclear factor kappa B kinase subunit epsilon)
- NEFM (neurofilament medium chain)
- STMN2 (stathmin 2)
- CARTPT (CART prepropeptide)
- VSNL1 (visinin like 1)
- NEFL (neurofilament light chain)
- USP9Y (ubiquitin specific peptidase 9 Y-linked)
- SNAP91 (synaptosome associated protein 91)
- DDX3Y (DEAD-box helicase 3 Y-linked)
- RGS7 (regulator of G protein signaling 7)
- ATP6V1G2 (ATPase H+ transporting V1 subunit G2)
- SLC12A5 (solute carrier family 12 member 5)
- ZFY (zinc finger protein Y-linked)
- IGHMBP2 (immunoglobulin mu DNA binding protein 2)
- SYT1 (synaptotagmin 1)
- SCG3 (secretogranin III)
- CHGB (chromogranin B)
- ATP1A3 (ATPase Na+/K+ transporting subunit alpha 3)
- RPH3A (rabphilin 3A)
- RUNDC3A (RUN domain containing 3A)
- DENND1C (DENN domain containing 1C)
- MYT1L (myelin transcription factor 1 like)
- UTY (ubiquitously transcribed tetratricopeptide repeat containing, Y-linked)
- SNCB (synuclein beta)
- SLC17A7 (solute carrier family 17 member 7)
- GRM6 (glutamate metabotropic receptor 6)
- NLGN4Y (neuroligin 4 Y-linked)
- ACTL6B (actin like 6B)
- RANBP17 (RAN binding protein 17)
- SV2B (synaptic vesicle glycoprotein 2B)
- CBLN1 (cerebellin 1 precursor)
- CNTN1 (contactin 1)
- AP3B2 (adaptor related protein complex 3 subunit beta 2)
- FSCN3 (fascin actin-bundling protein 3)
- TESMIN (testis expressed metallothionein like protein)
- GDAP1 (ganglioside induced differentiation associated protein 1)
- CD3E (CD3 epsilon subunit of T-cell receptor complex)
- HS3ST2 (heparan sulfate-glucosamine 3-sulfotransferase 2)
- PCSK1 (proprotein convertase subtilisin/kexin type 1)
- KCNK3 (potassium two pore domain channel subfamily K member 3)

Decreased expression (17):
GDF15 SLC35F2 CAB39 MSN HMG20B ENOPH1 CD320 THAP11 LOC124905557 KDM5C PLK1 SGK1 TMEM115 MYO5A SMC1A GPR137B ZRSR2

Gene list: CRCGN016_MCF10A.WT.HP_24H:J18
DMSO perturbation at 24 h in MCF10A.WT.HP (Carcinogenome)
